Organism: Homo sapiens
Source: Harmonizome dataset NIBR DRUG-seq U2OS MoA Box Gene Expression Profiles
Set type: drug perturbation
Association: gene-drug perturbation associations by differential expression of gene following drug perturbation
Measurement: gene expression by RNA-seq

Increased expression (11):
- DDIT4 (DNA damage inducible transcript 4)
- GNAS (GNAS complex locus)
- RPS15A (ribosomal protein S15a)
- TMSB10 (thymosin beta 10)
- RPLP2 (ribosomal protein lateral stalk subunit P2)
- RPL37 (ribosomal protein L37)
- RPL31 (ribosomal protein L31)
- PGK1 (phosphoglycerate kinase 1)
- COX7C (cytochrome c oxidase subunit 7C)
- RPL22 (ribosomal protein L22)
- RPS21 (ribosomal protein S21)

Gene set: AD-91-FB70_1uM
Dose=1uM, LPA2 antagonist 1, Lysophosphatidate-2 receptor antagonist targeting LPAR2 (Novartis, 24882686)
Link: https://pubchem.ncbi.nlm.nih.gov/compound/24882686
